SEC31B
Homo sapiens, CM4AI KOLF21J CRISPRi Gene Perturbation Atlas, Harmonizome

Up-regulated genes (276):
DHCR24, OLIG1, PAH, C19orf85, KLHL30, ADRA1B, LCAT, NDUFAF6, PLET1, MAS1, DLL4, DUSP29, DSG1, SOSTDC1, TBPL2, WT1, GET3, GFI1, SLC30A4, DMBX1, CCL25, CEACAM6, GNRHR, EEFSEC, HDGFL1,
HP, CES1, MORN5, MTTP, MOBP, MEIS1, SLC6A7, CXCL14, CATSPERZ, MRNIP, GTF3C3, NPHS2, S100A14, ABLIM1, CARD9, SLITRK1, LRG1, SLC35G5, ZCCHC18, ARHGEF38, MAGIX, LGALS4, AMER2, FCGR3A, OOEP,
PSAPL1, ASB5, C13orf46, POSTN, TMPRSS4, OR9H1, LGR5, TAS1R2, F2, RAB7B, ZAR1L, EXOC1L, P2RY2, PLA2G4E, DNAJB7, HTRA4, ZC3H12D, SQLE, KPNA3, MREG, MEIS2, ANKEF1, CELA1, GATA1, OR56B1,
RSPH4A, CD68, SLC16A8, NUTM2B, C9orf152, GRAP2, TEX50, CLEC20A, SEPTIN12, PAQR7, TAS2R3, ZP1, PHACTR3, ZNF835, CRYBA4, WDR53, IL5, PGM5, ITGA8, RBPJL, R3HDM2, VWA3B, SLC7A6OS, B3GNT3, ITGB7,
SCAF4, BRINP2, GPR6, SLC9C2, CALHM4, A3GALT2, MSLN, CCR8, HEATR5A, IL12RB1, CYCS, CARD16, RSPO1, HHIPL2, WSCD2, GDA, SPATA9, PCDHGA8, CCNA1, CFAP74, LHX3, AMPD1, LOC122455340, RSPO3, PANK4,
PLCD1, BRF1, ANKS4B, PTGFRN, DMRTC1B, IGFL4, ATOH8, CLIP4, CTAGE9, ST6GALNAC2, INO80B, ADGRA1, EOMES, CHRNA4, THBD, CCR9, TDO2, SLC28A2, SPRR2A, ATP10B, CFAP20, GTPBP6, HMGCLL1, SPAG8, VCX,
NEXMIF, GIGYF2, UPF3A, PRDM12, LRRC23, EBF1, ASB11, USH1C, UFD1, NINJ1, HES7, EIF2S3B, EOLA1, SPMIP11, BCORL1, TULP2, LRRC36, RAP1GAP, DAB2IP, PLA1A, KLLN, PARD6B, ALPG, PDCD1LG2, CPHXL2,
KLK4, FCGRT, EPB41L4A, CTRL, EDC3, P2RX3, NR1I3, RBP4, CCDC110, RARS2, PNLIPRP1, F13A1, ABCG5, CCNB3, TUBB8, RRAD, PLPPR3, PIP4K2A, LRRN4, SUSD2, CLEC18A, MYBPC3, ABCB11, PDILT, DLK2,
ZFYVE9, TPPP3, HAGH, CABLES1, LY6K, IL10RA, CYP2C8, FAM177B, MYADML2, PXDC1, CD8B2, GAPDHS, GPR37L1, CD3G, GSG1, PDZRN4, RNF227, RGPD4, BAIAP3, OR10A2, SMIM38, OVCH1, TSSK4, CLDN2, TMEM238L,
EVI2A, F7, TEX13B, GPR21, GGN, OLAH, TTC36, APOBEC4, PWWP2A, INSRR, P2RX6, ZDHHC20, FNDC8, POU5F2, P2RY8, LRRC72, ARHGEF11, CIMAP2, LYG1, CLDN23, SPAM1, MISP3, WNT11, OCM, CFAP45,
ERVFRD-1, B3GNT8, KIF19, LPCAT4, TRPM5, CNTF, RTL5, PRR15L, MYOCOS, TRIM55, TFRC, NPB, PADI6, ARL14EPL, LYZ, OPRL1, PHYHIPL, CST7, SOAT2, SPAAR, STMN3, CTXN3, MPIG6B, DEFB134, NPPB,
TCIRG1
